Perturb_17198_OE_HER2_SRP166112
Homo sapiens, Harmonizome dataset PerturbAtlas Signatures of Differentially Expressed Genes for Gene Perturbations

OE perturbation targeting HER2 in T47D cell line (Study accession: SRP166112) (PerturbAtlas)

Set type: gene perturbation
Association: gene-gene perturbation associations by differential expression of gene A following perturbation of gene B
Measurement: gene expression by RNA-seq

Increased expression (100):
- FXYD5 (FXYD domain containing ion transport regulator 5)
- TPM1 (tropomyosin 1)
- GFPT1 (glutamine--fructose-6-phosphate transaminase 1)
- CYP1B1 (cytochrome P450 family 1 subfamily B member 1)
- SDCBP (syndecan binding protein)
- SFXN1 (sideroflexin 1)
- ASPH (aspartate beta-hydroxylase)
- PKP3 (plakophilin 3)
- PARP9 (poly(ADP-ribose) polymerase family member 9)
- BCAR1 (BCAR1 scaffold protein, Cas family member)
- ABCC3 (ATP binding cassette subfamily C member 3)
- SHISA5 (shisa family member 5)
- NQO1 (NAD(P)H quinone dehydrogenase 1)
- CD63 (CD63 molecule)
- SDC1 (syndecan 1)
- COTL1 (coactosin like F-actin binding protein 1)
- TRIB3 (tribbles pseudokinase 3)
- OSMR (oncostatin M receptor)
- SURF4 (surfeit 4)
- CDKN1A (cyclin dependent kinase inhibitor 1A)
- S100A9 (S100 calcium binding protein A9)
- IFI6 (interferon alpha inducible protein 6)
- PLK2 (polo like kinase 2)
- MX1 (MX dynamin like GTPase 1)
- ERBB2 (erb-b2 receptor tyrosine kinase 2)
- IFITM2 (interferon induced transmembrane protein 2)
- CCND3 (cyclin D3)
- BST2 (bone marrow stromal cell antigen 2)
- LY6E (lymphocyte antigen 6 family member E)
- OCLN (occludin)
- TSPAN1 (tetraspanin 1)
- TMEM40 (transmembrane protein 40)
- ABCC11 (ATP binding cassette subfamily C member 11)
- SLC1A5 (solute carrier family 1 member 5)
- ACER3 (alkaline ceramidase 3)
- ZC3HAV1 (zinc finger CCCH-type containing, antiviral 1)
- CCND1 (cyclin D1)
- TXNRD1 (thioredoxin reductase 1)
- ST3GAL4 (ST3 beta-galactoside alpha-2,3-sialyltransferase 4)
- OAS3 (2'-5'-oligoadenylate synthetase 3)
- OAS2 (2'-5'-oligoadenylate synthetase 2)
- IFIT2 (interferon induced protein with tetratricopeptide repeats 2)
- IFIT1 (interferon induced protein with tetratricopeptide repeats 1)
- DAP (death associated protein)
- CD44 (CD44 molecule (IN blood group))
- SAT1 (spermidine/spermine N1-acetyltransferase 1)
- ERRFI1 (ERBB receptor feedback inhibitor 1)
- S100P (S100 calcium binding protein P)
- ST3GAL1 (ST3 beta-galactoside alpha-2,3-sialyltransferase 1)
- STAT1 (signal transducer and activator of transcription 1)
- PSMB8 (proteasome 20S subunit beta 8)
- PFKP (phosphofructokinase, platelet)
- RBCK1 (RANBP2-type and C3HC4-type zinc finger containing 1)
- CYP1A1 (cytochrome P450 family 1 subfamily A member 1)
- PRSS8 (serine protease 8)
- FHL2 (four and a half LIM domains 2)
- S100A16 (S100 calcium binding protein A16)
- TSKU (tsukushi, small leucine rich proteoglycan)
- ESRP1 (epithelial splicing regulatory protein 1)
- PHLDA2 (pleckstrin homology like domain family A member 2)
- TXNIP (thioredoxin interacting protein)
- WDR1 (WD repeat domain 1)
- TMBIM1 (transmembrane BAX inhibitor motif containing 1)
- COMT (catechol-O-methyltransferase)
- TAP1 (transporter 1, ATP binding cassette subfamily B member)
- HLA-B (major histocompatibility complex, class I, B)
- ACTN1 (actinin alpha 1)
- EZR (ezrin)
- TSPAN15 (tetraspanin 15)
- ERO1A (endoplasmic reticulum oxidoreductase 1 alpha)
- TNFRSF12A (TNF receptor superfamily member 12A)
- RRM2 (ribonucleotide reductase regulatory subunit M2)
- UGDH (UDP-glucose 6-dehydrogenase)
- PVR (PVR cell adhesion molecule)
- KRT7 (keratin 7)
- KRT8 (keratin 8)
- SDSL (serine dehydratase like)
- GRSF1 (G-rich RNA sequence binding factor 1)
- ANXA1 (annexin A1)
- MST1R (macrophage stimulating 1 receptor)
- GPRC5A (G protein-coupled receptor class C group 5 member A)
- CDCP1 (CUB domain containing protein 1)
- PXDN (peroxidasin)
- PAPSS2 (3'-phosphoadenosine 5'-phosphosulfate synthase 2)
- LMCD1 (LIM and cysteine rich domains 1)
- GALNT6 (polypeptide N-acetylgalactosaminyltransferase 6)
- CDC25B (cell division cycle 25B)
- TMEM45B (transmembrane protein 45B)
- PPL (periplakin)
- LGALS3BP (galectin 3 binding protein)
- CCDC6 (coiled-coil domain containing 6)
- KRT18 (keratin 18)
- PRNP (prion protein (Kanno blood group))
- PIP4K2C (phosphatidylinositol-5-phosphate 4-kinase type 2 gamma)
- AGR2 (anterior gradient 2, protein disulphide isomerase family member)
- PRAME (PRAME nuclear receptor transcriptional regulator)
- HLA-C (major histocompatibility complex, class I, C)
- HLA-E (major histocompatibility complex, class I, E)
- GALNT10 (polypeptide N-acetylgalactosaminyltransferase 10)
- AREG (amphiregulin)

Decreased expression (100):
CAB39L, EPHX2, NINJ1, THRAP3, GSTM4, IFT25, KRT23, AOPEP, FTO, TMT1A, AIG1, DNALI1, NNT, APEX1, TENM3, TENM2, CORO2A, SLC39A11, TTC3, PHPT1, FN1, KIF20A, SFXN2, CMBL, SYBU,
BTD, ESR1, PPM1K, IL1R1, PALLD, SOAT1, PCP4L1, SERPINA1, CADM1, SATB1, CDV3, GREB1, DEPTOR, GLA, PTGES, BNIPL, BNIP3, SEPTIN8, ABCC5, ELF5, NDRG2, BLMH, SMARCA1, CXCL12, GPX4,
PHACTR1, PIR, THYN1, MTUS1, SLC22A23, LTA4H, XG, CD55, FBP1, OLFML3, PHGDH, FANCA, PGR, GNMT, PDK3, MB, MAP1A, CYFIP2, BCL6, SERPINB8, MMAB, PIERCE1, TPD52L1, LOC105375355, TCTN1,
HCRT, LRIG1, COL12A1, ANXA9, CDC20, SIAE, ARL4D, SELENBP1, PXK, PLCE1, DHRS3, CHAF1B, BCAS1, AKR1A1, EHF, SELENOP, TCEA3, BRD8, PDCD4, CSAD, SKP2, SCPEP1, ALDH6A1, STARD13, CENPF
